LJP009 MCF7 24H-MLN-8054-10
Homo sapiens, Enrichr library LINCS L1000 Chem Pert

Set type: genes differentially expressed after treatment with a drug or compound
Resource: https://clue.io/

Up-regulated or higher (72):
- AKAP12 (A-kinase anchoring protein 12)
- CD55 (CD55 molecule (Cromer blood group))
- DEPTOR (DEP domain containing MTOR interacting protein)
- EZR (ezrin)
- MX2 (MX dynamin like GTPase 2)
- IL6ST (interleukin 6 cytokine family signal transducer)
- APPBP2 (amyloid beta precursor protein binding protein 2)
- FDXR (ferredoxin reductase)
- TSPAN12 (tetraspanin 12)
- H2AC6 (H2A clustered histone 6)
- VAMP8 (vesicle associated membrane protein 8)
- H2BC12 (H2B clustered histone 12)
- GSTM3 (glutathione S-transferase mu 3)
- H2BC12L (H2B clustered histone 12 like)
- CYP4B1 (cytochrome P450 family 4 subfamily B member 1)
- NDRG1 (N-myc downstream regulated 1)
- RFX5 (regulatory factor X5)
- DACH1 (dachshund family transcription factor 1)
- GADD45A (growth arrest and DNA damage inducible alpha)
- ERBB2 (erb-b2 receptor tyrosine kinase 2)
- FOSL1 (FOS like 1, AP-1 transcription factor subunit)
- MAN2A1 (mannosidase alpha class 2A member 1)
- CERS6 (ceramide synthase 6)
- CDKN1A (cyclin dependent kinase inhibitor 1A)
- RND3 (Rho family GTPase 3)
- DNAJB2 (DnaJ heat shock protein family (Hsp40) member B2)
- STOM (stomatin)
- SNAI2 (snail family transcriptional repressor 2)
- MVP (major vault protein)
- ZMAT3 (zinc finger matrin-type 3)
- PTP4A1 (protein tyrosine phosphatase 4A1)
- SEMA3B (semaphorin 3B)
- HES1 (hes family bHLH transcription factor 1)
- H2BC5 (H2B clustered histone 5)
- PPIC (peptidylprolyl isomerase C)
- ABCC3 (ATP binding cassette subfamily C member 3)
- TBC1D9 (TBC1 domain family member 9)
- RPS27L (ribosomal protein S27 like)
- PHYH (phytanoyl-CoA 2-hydroxylase)
- IDS (iduronate 2-sulfatase)
- COL14A1 (collagen type XIV alpha 1 chain)
- CD24 (CD24 molecule)
- DDX3Y (DEAD-box helicase 3 Y-linked)
- TOM1L1 (target of myb1 like 1 membrane trafficking protein)
- ST6GALNAC2 (ST6 N-acetylgalactosaminide alpha-2,6-sialyltransferase 2)
- ALDH1A3 (aldehyde dehydrogenase 1 family member A3)
- KLF4 (KLF transcription factor 4)
- VLDLR (very low density lipoprotein receptor)
- MCL1 (MCL1 apoptosis regulator, BCL2 family member)
- FUT8 (fucosyltransferase 8)
- TMEM45A (transmembrane protein 45A)
- CMPK1 (cytidine/uridine monophosphate kinase 1)
- DUSP1 (dual specificity phosphatase 1)
- MDM2 (MDM2 proto-oncogene)
- BCAS3 (BCAS3 microtubule associated cell migration factor)
- PIR (pirin)
- H2BC21 (H2B clustered histone 21)
- YWHAZ (tyrosine 3-monooxygenase/tryptophan 5-monooxygenase activation protein zeta)
- SRPX (sushi repeat containing protein X-linked)
- STC1 (stanniocalcin 1)
- KRT19 (keratin 19)
- CCDC6 (coiled-coil domain containing 6)
- PIK3R3 (phosphoinositide-3-kinase regulatory subunit 3)
- MYO6 (myosin VI)
- GDF15 (growth differentiation factor 15)
- WIPI1 (WD repeat domain, phosphoinositide interacting 1)
- ZMYND8 (zinc finger MYND-type containing 8)
- RPS4Y1 (ribosomal protein S4 Y-linked 1)
- GNG11 (G protein subunit gamma 11)
- AGR2 (anterior gradient 2, protein disulphide isomerase family member)
- DHRS2 (dehydrogenase/reductase 2)
- SERPINB1 (serpin family B member 1)

Down-regulated or lower (70):
RFC4, CCDC86, PLK1, GPRC5B, AUTS2, AURKB, BIRC5, ASCL1, ATAD2, TK1, TNFSF10, CCNF, LDHB, PBK, GINS2, NPY, DTL, LIG1, TOP2A, NBL1, NMU, PTGER2, PXMP2, MYBL2, NCAPH,
PNMA8A, NR1H2, KIF11, TMEM158, IRS2, ESPL1, RFC5, RBBP8, UBE2S, FEN1, POLE2, TTK, MYBL1, CDC20, ASPM, GTSE1, VGLL4, KIF18B, CDK1, RAD51AP1, KIF14, CDKN3, DKK1, CIT, NEK2,
TMPO, ITM2A, LRIG1, CBR3, NLRP2, HELLS, DLGAP5, SLBP, OIP5, PDLIM1, GINS1, CEP55, STMN1, NDC80, PRC1, TNFAIP6, UBE2C, CA2, TPX2, YKT6
